cyproheptadine-1521
Homo sapiens, Harmonizome dataset CMAP Signatures of Differentially Expressed Genes for Small Molecules

Set type: small molecule perturbation
Association: gene-small molecule associations by differential expression of gene following small molecule perturbation
Measurement: gene expression by microarray

Increased expression (100):
ADCY7 AHNAK2 AMELX APOC1 ARHGEF17 ARHGEF2 ARTN ASAP1-IT1 ATF3 ATP10B ATP8B2 AZGP1 BAHCC1 BAIAP2 BHLHE40 BMP1 CDK18 CEACAM1 CEBPD CHAC1 CHST7 COQ8B CPA4 CPNE7 DCAKD
DDIT3 DDX52 DNAJB5 DOCK5 DUSP2 EGR1 EPHB2 ERC1 ETV5 EVA1B FAM114A1 FBXO21 FUT4 HCFC1 HEG1 HOPX HRK IFIT5 INKA2 KDELR3 KIF13B LHX6 LOC202181 LRRFIP1 MAFF
MAPK7 MARK4 MARS1 MCFD2 MPP3 MS4A6A MSL3 MTA1 NDST2 OGFR OLFML2A ORAI2 PBX2 PCDH9 PCDHGA3 PEX26 PLAC4 POLR1F PPP2R5B PTGIS PTN PVR QTMAN RBM5 RELB
RHOBTB2 RNF126P1 SAP30 SCHIP1 SERPINF1 SIX2 SLC1A4 SLC2A6 SLC7A11 SLC7A8 SMAD1 SMIM14 SNAI2 SWAP70 SYNE3 SYNJ2 TBC1D2 TENT5C TMEM176A TMEM242 TRAK1 TRIM3 VAC14 ZCCHC14 ZZEF1

Decreased expression (95):
IGSF1, FLVCR2, ODAD2, TRAPPC13, RAB3A, TMCC2, DUSP13B, TLR5, ULBP2, ADGRE5, CRYBG3, TNS2, ZNF8, C1orf56, SDC3, THRAP3, THBS3, CSTA, SND1-IT1, RHBDD3, NFE2L3, IFT140, LOC642236, CTSF, CLCN6,
ZNF211, HEY2, B3GALT4, CIDEC, TMEM121, HPN, STAG3L4, APBB3, MBTD1, MFAP2, PADI2, GLI3, GRPR, CORO7, TRAIP, PRR15L, MCOLN1, FAM131A, POM121, SLIT2, PLEKHG6, IRF1, CA11, H2AC17, CAMK1,
EGFL7, CYP2J2, GIT1, ZNF253, MT1H, TRAPPC14, ZNF227, SREK1IP1, GPR87, PRMT7, TFF2, GATB, GFPT2, C5AR2, C1orf35, HSPA1L, TMEM177, KLHL26, PPM1F, DNMT3A, SYT17, RAB30, RNF2, IRF2BP1, GNG4,
LY6D, PIM1, CNNM1, MTNAP1, CNGB3, DVL1, DHX35, NCSTN, PITPNM1, MAP3K20, SARS2, HDAC5, ATG16L1, USP20, MRPL52, CD82, CCNO, CUL9, FAAP24, TNFRSF11A
